CLK3 knockdown 96h HEPG2
Homo sapiens, Enrichr library L1000 Kinase and GPCR Perturbations

Set type: genes differentially expressed after knockdown, knockout, mutation or overexpression of the named gene
Resource: https://clue.io/

Up-regulated or higher (300):
ABCC5, ABHD8, ACOX1, ACVR1B, ADAM22, ADGRV1, AGFG2, AMBRA1, ANGEL2, ANKMY1, ANKRD13C-DT, ANKS1B, ANP32CP, APOBEC3G, ARID3A, ARIH1, ARL3, ARL4D, ARMCX4, ASCL3, ATF7, ATG5, AZGP1P1, BACE2, BCL2,
BLTP1, BMP8B, BMPR2, BRCC3, BTD, CACNA1B, CAPN11, CARD10, CCDC25, CCDC28A, CCP110, CCPG1, CDH9, CDK20, CDK3, CEACAM4, CELF3, CENPQ, CFAP410, CHRNA10, CHRNA6, CLDN14, CNGB3, COL19A1, CXCL2,
DCTN2, DDO, DGCR5, DHRS12, DLGAP1, DNAAF8, DNAJB12, DNM1, DRC11, DRD2, DRICH1, DYNC2H1, DYRK1B, EDRF1, EGF, ELK4, ELL, ELP6, EN2, EPM2A, ERCC5, ERICH1, ERMAP, ERN1, ETV2,
F8, FAM76A, FAM90A1, FBXW4P1, FCGR1A, FLJ13224, FLRT1, FOXH1, FOXO4, GAL3ST4, GBX1, GDF11, GH2, GHRHR, GIPR, GJA9, GOLGB1, GPATCH4, GPR135, GPR162, GPR173, GPR50, GPX5, GRM1, GRM5,
GTPBP1, HAPLN2, HCN4, HERC3, HES2, HGC6.3, HIF3A, HLA-DMA, HLA-DRB6, HOXA2, HOXA4, HSF2, IGBP1, ING1, INHA, IQCH, IQCK, KANSL3, KCNC3, KDM8, KHDC4, KIAA0319, KIF17, KIR2DL4, KIR2DS4,
KIR3DX1, KIT, KLF17P1, KRTAP5-9, LAGE3, LAMA1, LATS1, LIM2, LINC03124, LOC100131510, LOC100506571, LOC100507164, LOC282997, LOC646934, LOC647070, LOC79999, LPCAT3, LTB4R2, LY6G5C, LYRM9, MADD, MAGIX, MAP3K12, MBL1P, MBTPS1,
MCF2, MECP2, MIP, MNX1, MOCS1, MR1, MSH3, MTMR10, MTNR1A, N4BP2L1, NDUFAF5, NEU2, NEURL1, NEUROG3, NFKB2, NHERF4, NOX3, NPAT, NPC1, NPHP1, NR2F6, NR5A1, NRSN2, NSDHL, OMP,
OR7E24, OSBPL7, OTOF, OTUD4, P2RX2, PACRG, PCYT1B, PDCD1, PDE6A, PDE7B, PDX1, PDZD7, PFKFB4, PHF24, PHF3, PHF8, PHLPP1, PIBF1, PIGB, PIN1P1, POU6F1, PPARD, PRDM13, PRG3, PRKACA,
PRKN, PRLH, PRUNE1, PRX, PTGDR2, RAB33B, RAB40A, RAB40AL, RAD51B, RARS2, RBM48, RFC1, RFX1, RIC3, RIF1, RNASEL, RNF32, RPL13A, RPL18, RPL27, RPL28, RPL9, RPLP2, RPS10, RPS16,
RPS17, RPS19, RPS3, RPS3A, RPSA, RTF1, SCAMP1, SCAND2P, SEMA3D, SEMA7A, SENP6, SETDB1, SIGLEC8, SIRT4, SIRT5, SIX5, SLC12A9, SLC22A14, SLC24A1, SLC25A44, SLC35A3, SLCO1A2, SLITRK2, SMARCA2, SMNDC1,
SOX3, SP2, SPTBN4, SSTR3, STX6, TAF11, TAF1C, TAFAZZIN, TAS2R14, TBC1D17, TBKBP1, TBX1, TECTA, TGFB3, THRA, TMEM187, TMEM94, TMLHE, TNNI3K, TNR, TP53TG1, TP73, TPT1P8, TRIM62, TRMT44,
TRPC1, TRPC3, TRPC7, TRPV5, TSNAXIP1, TTC33, ULBP1, UNC93A, URB1, WARS2, WHRN, WIF1, WNT2B, ZBTB3, ZCWPW1, ZFR2, ZNF205-AS1, ZNF280B, ZNF322P1, ZNF391, ZNF460, ZNF614, ZNF695, ZNF79, ZZEF1

Down-regulated or lower (300):
TNK1, LIMK1, SNAPC3, BTG4, HTR1D, RSU1, RPL17, STMN1, KHDRBS1, ST8SIA3, RNASEH1, TOP3A, AIMP1, TTC22, STARD8, EIF4G2, CRHR2, CROCCP3, NOL6, TNFRSF21, APOL5, MYC, CCDC134, DBH, PPIL6,
ARFRP1, VAX2, DNAJC16, TPGS2, FN1, SPRYD7, RPS2, TRIM10, KSR1, IL17A, TXNL4A, PTCD1, AKAP6, PIK3C3, AANAT, FAM120A, KCNH6, TAAR3P, MLLT10, GDF15, EIF2B4, PLEKHA8P1, LIMD1, ALK, CDH20,
CRYBB2, PYCR3, RBM12B-AS1, PGGT1B, FRS3, DLGAP2, KRI1, AMELX, SEMA4F, LOC100131532, PAPOLB, EXD3, NIN, XRCC6, SRC, KIR2DL1, TBL1Y, NOL11, SNX6, SLC6A7, TRPM3, NARS1, ABCD2, CABP5, HTR4,
BTRC, RPL30, SLC8A1, RRP7A, MYH15, COA7, DRG2, PEX16, CCN2, ZNF276, USH2A, KCNN1, CCT8L2, GNPDA1, POU4F3, JRK, JMJD4, CXXC1, CTC1, PBRM1, FAM13C, ERCC4, TBL3, RPS6KA4, H2BC15,
TACO1, RECQL5, OR12D2, ENOPH1, CAPZB, NFATC1, KIR2DL2, PIGL, CHRNB3, LILRB3, PSMB5, CLCN2, DNAJC8, URB2, FAAP100, ART1, PSMC1, PSME1, RAE1, SRSF1, LRRC41, THOC5, TOP3B, TH, ATP5F1A,
GPR37L1, LRFN4, NPAP1, XYLB, STAG1, OTUB2, DDX31, CLN6, ELOA2, CCZ1, KCNQ3, ATP1B1, NDST2, ADAM19, RPS4X, EWSR1, PVT1, MAP2K2, ST8SIA2, SQSTM1, PPY2P, ATP6V1D, RPL41, CEP250, STX4,
NADK, DHX30, SLC5A5, PRLR, HECW1, AMELY, PPIA, MRTO4, H2BC11, SSTR1, CLTC, PSMG1, TFIP11, TTLL12, ARHGEF26, RBBP9, RGS11, QTGAL, RPL7, ZNF280A, TXNRD2, SNRNP40, CPLX2, FAABTP, GDAP1L1,
MBD2, TLE6, RBBP4, SRRD, CHERP, HOXD12, MMP20, LOC729164, CNOT4, SAMD4A, SCCPDH, GTF3C2, KIDINS220, POLDIP3, ATP9B, HGH1, ATP6V1A, KIF24, IL4, TRPM1, USP49, SPRY4, RNF185, TTC19, OTUD7B,
CC2D2B, SLC12A7, HTR7P1, ATAD3A, MPHOSPH6, VWA7, ZNF143, PPFIA2, MLNR, MED27, RBP3, PAX3, RBMS2, AGK, IKZF4, GRK6, PCDHA5, PRAMEF11, NBEAL2, RPLP0, PCYT1A, PCDHA2, BLVRA, SMARCC1, PDC,
RAI1, COX10, FKBP15, FAM153A, KDM4C, SHPK, TUBB6, TOM1L2, CDC23, ARHGAP1, KRT8P12, DENND6B, PLCH1, OPRM1, CHML, SPAM1, BTNL2, DUS2, DDX18, CCDC9, NMRK2, ACTG1, ASIC4, ZBTB40, HIVEP3,
ZNF24, PYCR1, ATP6V0A1, CDKN2A-AS1, STX10, SLCO5A1, CEMP1, KLF6, CAMKK2, THTPA, DMTN, PCBP3, SLC18A1, SNX29, ARR3, FLJ21369, PDE12, EIF2B1, NUP88, RAB3GAP2, NUP85, POU4F2, NCR1, WDR46, DNAJC11,
PLCB2, ACSL6, LRTM1, PRKCA, FBXL8, SOX14, SMIM2, GUCA1B, MYBPC3, FGF6, NUP205, MAPRE2, CYLC1, KCNJ10, KLF8, PES1, AGO1, ANAPC13, SETD4, DDX28, RPL19, EXOC6B, MROH9, KRT83, STRN
